# K562 OFLOXACIN 10NM 24H

Organism: Homo sapiens
Source: Enrichr library Sciplex Drug Perturbation Signatures 2025
Set type: genes differentially expressed after treatment with a drug or compound
Resource: https://jaspar.elixir.no/

Up-regulated or higher (499):
ABCA3, ABHD18, ABI2, ABL1, ABL2, ACSL3, ACTR3C, ACVR1, ADAMTS14, ADD1, ADGRB3, ADGRL1, ADGRV1, ADNP, AFF1, AFF4, AFG2A, AGAP1, AGO3, AHCYL2, AHI1, AIG1, AKAP1, AKT2, ALDH1A2,
ALKBH1, ALOX5, ANK3, ANKIB1, ANKRD28, ANTXR2, AP2A2, APPBP2, ARHGAP42, ARHGAP6, ARID1B, ARID4B, ASAP1, ASCC3, ATAD3B, ATF7IP2, ATG4B, ATM, ATP5MK, ATP5PB, ATP6V1D, ATRX, ATXN1, AVL9, BACH2,
BAIAP2, BCR, BIRC6, BLMH, BMP2K, BRI3BP, BRIP1, BTAF1, BTN3A3, BUD23, CACUL1, CALN1, CAMKMT, CAMTA1, CAPZA1, CASK, CC2D1A, CCDC32, CCNY, CD53, CD63, CDC42BPA, CDK5RAP2, CDK6, CDK7,
CDKAL1, CELF1, CENPP, CEP152, CEP350, CERS2, CFAP161, CFAP20DC, CFAP36, CHCHD3, CHD4, CHD6, CHPT1, CHST11, CIZ1, CLASRP, CLIC1, CLIP1, CLNS1A, CLSPN, CMC4, CMIP, CNKSR3, CNOT4, CNOT8,
CNST, CNTNAP2, COL6A5, COMT, CORO1C, COX20, CPED1, CPNE7, CPSF6, CSNK1A1, CTBP2, CTDSPL, CTPS2, CUX1, CYCS, DCAF17, DCTN1, DDIT4, DENND4A, DFFA, DGKH, DHRS3, DIP2B, DKC1, DMD,
DNAH14, DNAJA3, DNAJC11, DNMBP, DNMT1, DNPEP, DOCK2, DOCK9, DOT1L, DSCAM, DST, E2F3, EEF1AKMT1, EEF1D, EEF2K, EFL1, EIF2B1, EIF3K, EIF4B, ELAVL1, ELF2, ELF4, ELOVL6, EMSY, EP300,
EPM2AIP1, EPS15L1, ERBIN, ESRRB, ESYT2, EVI5, EXO1, EXOC3L2, EXOC5, EYS, FAAP20, FAF1, FAM120B, FAM168A, FAM184A, FAM193B, FBXO11, FBXO17, FBXO7, FBXO9, FCHSD2, FKBP14, FLNA, FRYL, FTO,
FUS, GABBR1, GATAD2B, GDA, GIT2, GMPR, GNPDA1, GNS, GOLM2, GON4L, GPBP1L1, GRIN2D, GRK5, GSE1, GSK3B, GTF3C2, GTSF1, HAT1, HDAC1, HEPH, HIRA, HMBOX1, HMBS, HS3ST3A1, HSPG2,
HUWE1, IARS1, IDE, IL12RB2, INTS6, INTS6L, INTS7, INVS, IPO11, IQGAP1, IST1, ITGA5, ITPKA, IWS1, JARID2, JMJD1C, KANSL2, KAZN, KCNJ6, KCNK1, KCNQ5, KIAA1958, KIF16B, KIF2A, KMT2A,
KMT2C, KMT2E, LARP1, LARS2, LETMD1, LIMA1, LMBR1, LPIN1, LRBA, LRIG2, LSM14A, LTBP4, LUC7L, LYN, MACF1, MACROD1, MAML2, MAN1A1, MANSC1, MAP4, MAP4K3, MARCHF7, MCTS1, MCU, MED14,
MED15, MEF2C, MICAL3, MMADHC, MOB3B, MPZL1, MRTFA, MSI2, MTBP, MTF2, MYB, MYLIP, MYO18A, MYO3B, N4BP1, N4BP2L2, NADK, NAV1, NBAS, NCAPD3, NCOA1, NDUFS1, NEK7, NEMF, NFATC2,
NFE2L2, NIBAN2, NIPAL3, NLRP1, NOL10, NOL4L, NPHP4, NPR2, NR6A1, NSUN4, NSUN6, NT5C3A, NUP43, NUP54, OFD1, ORAI2, PACS1, PAFAH1B2, PAICS, PAPOLG, PAXIP1, PBX3, PDE7A, PDPK1, PDSS1,
PDSS2, PEX14, PEX6, PGP, PGPEP1, PHACTR4, PHF8, PI4KA, PIGU, PIK3CB, PIP4K2A, PIP5K1A, PKP4, PLEC, PLEKHH2, PLOD3, POU6F2, PPA1, PPM1F, PPP1R12B, PPP1R15B, PPP3CC, PRAME, PRKAR1B, PRKCA,
PRP4K, PSMB2, PSMD13, PSMD7, PSMD8, PTDSS2, PTK2, PTP4A2, PTPN4, PTPN7, PTPRC, QKI, RAB1A, RAB31, RAB8B, RABGAP1, RAD51B, RAI14, RALA, RANBP2, RANBP9, RAP1A, RAP1B, RARS1, RBBP6,
RBMX, RBPJ, RCOR1, RDH10, REEP5, RERE, RFC3, RFWD3, RFX2, RHOBTB3, RICTOR, RLF, RMC1, RNF216, RORA, RPL14, RPL23A, RPS6KA3, RPS6KB1, RPS6KC1, RREB1, RSF1, RSRC1, SCAI, SCARB1,
SCG3, SELENOF, SELENOI, SENP5, SENP6, SEPTIN6, SEPTIN7, SH2B3, SHTN1, SIK3, SINHCAF, SIRAL2, SKA2, SLC20A2, SLC25A16, SLC4A2, SLC6A4, SLC6A6, SLCO2B1, SMARCC1, SMARCC2, SMC6, SMCHD1, SMG7, SMG9,
SMYD3, SNAP29, SNRPD3, SNX9, SORCS1, SOX6, SP3, SPAG9, SPATS2L, SPG7, SPTA1, SQSTM1, SRPK2, SRRM1, SRRM2, SRSF3, SSX2IP, ST3GAL2, ST6GAL1, STAM, STAU1, STK40, STT3B, STX12, STXBP5,
SUGP2, SUPT16H, SUPT6H, SYNGAP1, SYNJ1, TARS1, TAX1BP1, TBCA, TCAF1, TCF20, TGFB1, THRAP3, TIMM23B, TMEM135, TMEM156, TMEM165, TMEM181, TMEM248, TMEM263, TMEM38B, TMEM63A, TNFRSF1B, TNIP1, TNNT1, TNPO1,
TOP2A, TOR1AIP1, TRA2A, TRAF3, TRAM2, TRIM33, TRNAU1AP, TRPS1, TTC17, TTC27, TTC28, TTC3, TTC7A, TUBA1C, TYW1B, UBE2E3, UBR3, UGGT2, UNC13D, URB1, VPS26C, VPS37B, VTI1A, WDFY3, WDR33,
WDR37, WDR44, WDR62, WDR89, WNK1, WNT5B, XKR3, XPO4, XPR1, XRRA1, XXYLT1, YTHDF2, YTHDF3, ZDHHC14, ZDHHC17, ZEB2, ZFPM1, ZFPM2, ZGRF1, ZMYM4, ZNF385D, ZNF800, ZRANB1, ZWILCH

Down-regulated or lower (498):
AAK1, ABCC4, ABCF1, ABHD2, ABO, ACAP2, ACSM3, ACSS2, ACTR3, ACYP2, ADAMTS3, ADGRE5, ADPGK, AHCYL1, AHNAK, AKAP9, AKR1C1, ANAPC5, ANK1, ANKRD11, ANKRD17, ANKRD27, ANO10, AOPEP, AP2B1,
AP3B1, ARHGAP15, ARHGAP17, ARHGAP21, ARHGEF12, ARL15, ARL8B, ASPM, ATF5, ATP11A, ATP5MC3, BAZ1B, BAZ2B, BCL2L13, BICRAL, BLM, BLTP3A, BMS1, BOD1L1, BPTF, BRAF, BRCA1, BRWD1, BTBD1, CAB39,
CALR, CANT1, CANX, CAPRIN1, CBFA2T2, CBFA2T3, CCDC57, CCDC88A, CCNK, CCT4, CD151, CD46, CDC25C, CDC42SE2, CDCA8, CDK19, CDYL, CENPE, CENPF, CEP295, CEP57, CERS6, CFH, CHD8, CHD9,
CHEK2, CLASP2, CLCN3, CLTC, CLYBL, CMBL, CMTM4, CNOT10, COA1, COG5, COP1, COPB1, CORO2A, COX8A, CRPPA, CSDE1, CSNK1G2, CTSB, CYREN, DAPK1, DARS1, DCHS2, DDB2, DDX17, DEK,
DHDDS, DHX29, DIAPH1, DIP2A, DLGAP3, DMTF1, DNAJC2, DNAJC5, DNAJC6, DNAJC9, DOK7, DYNC1H1, ECE1, ECPAS, ECSIT, EEF2, EGFL7, EIF2B3, EIF3H, EIF4G1, EIF5, ELOF1, ENO1, ENOSF1, ENSA,
EPRS1, ERO1A, ERP44, ETFA, EXOC2, EXOC6, FAM13A, FAM178B, FANCD2, FANCM, FASTKD1, FBH1, FBXL13, FDPS, FER, FGF13, FHIT, FKBP5, FLT1, FNDC3B, FNIP2, FOXJ3, FTL, FUCA2, GAN,
GANAB, GAPVD1, GART, GATAD1, GATAD2A, GGT7, GLG1, GLUL, GLYAT, GLYR1, GOLGA1, GOLGA2, GPAT3, GPCPD1, H2BC8, HADHA, HBG2, HCFC1, HIF1A, HLCS, HM13, HMGA1, HMGB1, HMGCR, HMGCS1,
HMMR, HNRNPA2B1, HNRNPD, HNRNPL, HNRNPR, HNRNPU, HSP90AA1, HSP90AB1, HSP90B1, HSPA5, HSPA8, HSPA9, HYCC1, HYOU1, ICMT, IKZF1, IMMP1L, INPP4A, ITCH, ITGB1, KANSL1, KCTD20, KDELR1, KDM2A, KDM3B,
KHDC4, KHSRP, KLHDC10, KPNB1, KRIT1, KRT8, L2HGDH, LAPTM5, LARP4B, LBR, LDLR, LDLRAD3, LGALS1, LIMS1, LIN9, LNPEP, LNPK, LONP1, LONP2, LRIF1, LRP12, LRRC8B, LRRFIP2, LTBP1, MAN1A2,
MAP2K1, MAP3K14, MAP3K3, MAP3K7, MAP4K4, MAP7, MAPK8, MARCHF3, MAVS, MAZ, MBD5, MBNL2, MBOAT2, MBOAT7, MCM4, MECP2, MECR, MED12, MED13, MEIS2, MICAL2, MKLN1, MLLT10, MOB1B, MPG,
MRPL3, MRPS27, MTOR, MTPN, MTR, MUSK, MVD, MYH9, MYO1D, NCAPD2, NCAPG2, NCK1, NCR3LG1, NEBL, NEDD4L, NFIA, NIBAN1, NIPSNAP2, NMT1, NMU, NOC2L, NOL9, NOP53, NPM1, NPRL3,
NSD2, NUMB, NUP107, OGA, P2RX1, PA2G4, PABPC1, PAFAH1B1, PCBP2, PCM1, PDIA4, PDPR, PDS5A, PDXK, PDZD8, PFDN1, PHIP, PHKB, PHTF2, PI4KB, PICALM, PLCL1, PLEKHB2, PLEKHM2, POFUT3,
POGZ, POLR3A, POT1, POU2F1, PPIP5K2, PPM1H, PPP1R9B, PPP2R5A, PPP2R5C, PPP6R2, PRC1, PRDX5, PRKAR2A, PRMT3, PSMD12, PSMD5, PSME4, PTER, PTK2B, PTPRS, PUM1, PUS7, QSER1, R3HDM1, RAB10,
RAB27A, RAB3GAP2, RAB5A, RAB6A, RABGAP1L, RABL6, RACK1, RAD23A, RANBP1, RAPGEF1, RB1, RBL1, RBM15, RBM26, RBM3, RBM33, RCSD1, RELN, REPS1, REST, REV3L, RFC2, RHEB, RIPOR3, RNF121,
RNF157, RNF168, RPAP2, RPL10A, RPL11, RPL27A, RPL29, RPL30, RPL34, RPL38, RPL7L1, RPL8, RPLP0, RPLP2, RPS15, RPS18, RPS5, RPS8, RPSA, RRAS2, RSL24D1, RUBCN, RUNX1, SAFB2, SAMSN1,
SARS2, SASH1, SCAND3, SEC14L1, SEC24D, SEMA4B, SERINC3, SET, SETD2, SETD5, SF3A3, SFSWAP, SFT2D2, SGMS1, SGO2, SH3BGRL3, SHLD1, SHPRH, SKP1, SLC1A5, SLC25A21, SLC25A25, SLC25A37, SLC35E3, SLC39A10,
SLC39A11, SLC3A2, SLC6A8, SLC7A11, SMC4, SMC5, SNRPB, SNX14, SNX6, SON, SOS1, SPATS2, SRBD1, SREBF2, SRSF4, SSB, SSBP3, STARD4, STAT5B, STIL, STRBP, SUCLG2, SUMF1, SUMF2, SYNJ2,
SZRD1, TAC4, TAF1, TAOK1, TBC1D32, TBC1D5, TDRD3, TELO2, TFDP2, TFRC, TGOLN2, THADA, THEM4, THOC2, TIMM23, TIMP1, TKT, TLN1, TMEM131, TMEM168, TMEM209, TMEM50A, TMPO, TNPO3, TNRC18,
TNRC6A, TNRC6B, TOP1, TOP3B, TPR, TPX2, TRAPPC10, TUBB, TUT4, TXNIP, U2SURP, UBA2, UBB, UBE2D2, UBE2H, UBE4A, UBR4, UBR5, UNKL, USP24, USP34, USP48, VCL, VKORC1L1, VPS72,
VWDE, WAC, WARS1, WDPCP, WDR41, WSB1, XPO1, XRN1, YES1, YWHAE, ZBTB35, ZBTB38, ZKSCAN1, ZMYND8, ZNF207, ZNF318, ZNF431, ZNF638, ZNF644, ZNF721, ZNF785, ZNF83, ZNRF3
